BRD-K21680192_mitoxantrone_LNCAP_24_h_0.04_um
Homo sapiens, Harmonizome dataset LINCS L1000 CMAP Signatures of Differentially Expressed Genes for Small Molecules

Set type: small molecule perturbation
Association: gene-small molecule associations by differential expression of gene following small molecule perturbation
Measurement: gene expression by L1000 assay

Increased expression (73):
- KIAA0753 (KIAA0753)
- ISG15 (ISG15 ubiquitin like modifier)
- PTN (pleiotrophin)
- DDB2 (damage specific DNA binding protein 2)
- FOSL2 (FOS like 2, AP-1 transcription factor subunit)
- NR3C1 (nuclear receptor subfamily 3 group C member 1)
- XIST (X inactive specific transcript)
- KCNMA1 (potassium calcium-activated channel subfamily M alpha 1)
- SERPINA1 (serpin family A member 1)
- ABCC4 (ATP binding cassette subfamily C member 4 (PEL blood group))
- SCG5 (secretogranin V)
- TLR4 (toll like receptor 4)
- COL4A5 (collagen type IV alpha 5 chain)
- GADD45A (growth arrest and DNA damage inducible alpha)
- HLA-DQA1 (major histocompatibility complex, class II, DQ alpha 1)
- HOMER3 (homer scaffold protein 3)
- SCD (stearoyl-CoA desaturase)
- IFI27 (interferon alpha inducible protein 27)
- FDXR (ferredoxin reductase)
- TNFRSF21 (TNF receptor superfamily member 21)
- NRCAM (neuronal cell adhesion molecule)
- PTPRE (protein tyrosine phosphatase receptor type E)
- MCOLN1 (mucolipin TRP cation channel 1)
- VCAM1 (vascular cell adhesion molecule 1)
- YBX3 (Y-box binding protein 3)
- ANXA4 (annexin A4)
- GOLGA8A (golgin A8 family member A)
- TIGAR (TP53 induced glycolysis regulatory phosphatase)
- JAG1 (jagged canonical Notch ligand 1)
- SAT1 (spermidine/spermine N1-acetyltransferase 1)
- GOLGA8B (golgin A8 family member B)
- RELB (RELB proto-oncogene, NF-kB subunit)
- KRT8 (keratin 8)
- DRAM1 (DNA damage regulated autophagy modulator 1)
- MAF (MAF bZIP transcription factor)
- RASSF2 (Ras association domain family member 2)
- FILIP1L (filamin A interacting protein 1 like)
- ABAT (4-aminobutyrate aminotransferase)
- CXADR (CXADR cell adhesion molecule)
- H2BC21 (H2B clustered histone 21)
- YPEL5 (yippee like 5)
- MVP (major vault protein)
- ABCG1 (ATP binding cassette subfamily G member 1)
- SPOCK1 (SPARC (osteonectin), cwcv and kazal like domains proteoglycan 1)
- LGALS3BP (galectin 3 binding protein)
- AREG (amphiregulin)
- SESN1 (sestrin 1)
- SFXN3 (sideroflexin 3)
- 1060P11.3
- H2BC5 (H2B clustered histone 5)
- GATA3 (GATA binding protein 3)
- RPS27L (ribosomal protein S27 like)
- LAMA5 (laminin subunit alpha 5)
- MICAL2 (microtubule associated monooxygenase, calponin and LIM domain containing 2)
- TRIM22 (tripartite motif containing 22)
- ADO (2-aminoethanethiol dioxygenase)
- MIR22HG (MIR22 host gene)
- TPP1 (tripeptidyl peptidase 1)
- DHRS2 (dehydrogenase/reductase 2)
- NCF2 (neutrophil cytosolic factor 2)
- CD9 (CD9 molecule)
- CDKN1A (cyclin dependent kinase inhibitor 1A)
- IGFBP3 (insulin like growth factor binding protein 3)
- ZMAT3 (zinc finger matrin-type 3)
- DLK1 (delta like non-canonical Notch ligand 1)
- MTSS1 (MTSS I-BAR domain containing 1)
- SS18L1 (SS18L1 subunit of BAF chromatin remodeling complex)
- STK38L (serine/threonine kinase 38 like)
- TP63 (tumor protein p63)
- TOX3 (TOX high mobility group box family member 3)
- H2AC6 (H2A clustered histone 6)
- TNFRSF10B (TNF receptor superfamily member 10b)
- SULF1 (sulfatase 1)

Decreased expression (162):
H4C3, FOXM1, KIF18B, RRM2, MTHFD2, CKS2, STMN1, TPX2, AURKA, MCM10, CRYAB, PSAT1, RACGAP1, RFC5, NCAPG2, RPL37A, CENPA, TMEM97, PCLAF, GINS2, DONSON, CENPF, BACE2, KIF11, CKS1B,
BAG3, ASF1B, SPAG5, H2AZ2, PARP2, KIF4A, RHOBTB3, ZWINT, SPDL1, GNE, RFC3, KIF15, CDKN3, SPC25, EXO1, AURKB, KPNA2, ANP32E, YKT6, NCAPG, NCAPH, VRK1, DLGAP5, NEK2, ASPM,
TMPO, CDT1, HOXC6, DCK, TRIP13, HMGB2, EIF4EBP1, BUB1, PLK4, EXOSC9, SMC4, SFRP1, KIF20A, CHEK1, CCNA2, ATAD2, PHGDH, LMNB1, BRCA1, TACC3, PRC1, CDC25B, CDKN2C, ERAP2, PCK2,
KIF14, ECT2, LMO3, CDCA4, CDC6, ZWILCH, TSPAN13, MKI67, PIMREG, NMU, SHCBP1, MYBL2, MYBL1, CENPU, DNAJC9, CDCA3, TTK, MELK, RCAN1, CDC25A, NEIL3, MAMLD1, CEP55, TOP2A, LBR,
IGFBP6, RPL39L, CDCA8, SPP1, NDC80, NUSAP1, TK1, HMGB1, HMMR, RRM1, MCM3, MCM6, PRIM1, DTL, H2AX, PTTG1, GTSE1, CENPN, PBK, SCGB2A1, TYMS, CARHSP1, CENPE, DBF4, KIF18A,
MT1E, OIP5, CDK2, MGP, TNNT1, MALL, HJURP, KIF23, MCM5, FANCI, UBE2C, POLE2, AUTS2, DEK, CDC20, DHFR, EZH2, RFC2, RPL38, CCNB2, MAD2L1, FBXO5, UBE2S, BIRC5, CDK1,
RNASEH2A, DEPDC1, NFIB, PLK1, CHEK2, ARL6IP1, MCM7, APOBEC3B, FEN1, GARS1, MT1F, ESPL1
